Mestranol-250 mg/kg in CMC-Rat-Liver-5d
Rattus norvegicus, Enrichr library DrugMatrix

Set type: genes differentially expressed in rat or human cells and tissues after a compound
Resource: https://ntp.niehs.nih.gov/drugmatrix/

Up-regulated or higher (302):
Aadat, Abcb11, Abhd14b, Acaa1b, Acad8, Acox2, Acsl4, Acsm2, Acy1, Adgre5, Adh1c, Adi1, Adtrp, Auh, Agt, Ahcy, Akr1a1, Akr1b15, Akr1c14, Akr1d1, Akr7a3, Anxa5, Aox1, Apoa1, Apoa5,
Arf5, Arg1, Arl1, Arl2bp, Armc10, Asgr2, Tat, Atp5f1d, Atp5mc2, Atp5pb, Azgp1, Bckdhb, Bet1, Bpnt1, Bri3, Bsg, Btf3, Bzw1, C10h5orf15, C1qbp, Calm2, Calm3, Camk1, Canx, Cavin3,
Cbs, Cc2d1b, Cd14, Cd36, Cd63, Cdc42, Cdc50a, Cdh1, Cdo1, Ceacam1, Cept1, Cfi, Cfl1, Chchd3, Churc1, Cib1, Cisd1, Cited4, Cltc, Clu, Cmpk1, Cnn3, Copb2, Cpt2, Creg1,
Crot, Cstb, Cth, Ctsd, Cyb5a, Cycs, Cyp2c22, Cyp2c6, Cyp2f4, Cyp3a9, Dcxr, Decr1, Degs1, Dgat2, Dhrs1, Dio1, Dmgdh, Dnaja2, Dnajc12, Uox, Dpyd, Ebpl, Eci3, Ei24, Eif2s1,
Eif3g, Eif4a1, Eif4ebp1, Eif5, Emc3, Ephx1, Ephx2, Exosc5, Fah, Fem1b, Fkbp11, Fkbp1a, Fmo5, Fth1, Gchfr, Gdi2, Gemin6, Gjb1, Glyatl2, Gne, Gnpnat1, Grpel1, Gsta2, Gstm1, Gsta3, Gstt3,
Havcr1, Hnrnpk, Hpn, Hprt1, Iah1, Igfbp2, Ilk, Inmt, Ipo4, Irak1, Isyna1, Itih3, Jagn1, Kdelr2, Lamp1, Lamtor2, Ldlr, Lifr, Lmcd1, LOC679725, Lrp11, Lyplal1, Lyve1, Macrod1, Mal2,
Mat2b, Mgat1, Mgst1, Mphosph8, Mrps12, Mst1, Mtch2, Mvk, Naxd, Ncln, Ndfip1, Ndufa5, Ndufb11, Nedd4, Nek6, Nipsnap1, Nit2, Nme1, Nme2, Nnt, Npm1, Nqo1, Nr0b2, Nrbp2, Nsun2,
Nudt4, Orm1, Osbpl9, Otc, P4hb, Pcca, Pccb, Pdia3, Pdia4, Perp, Pfkfb1, Pgam1, Pgrmc1, Phb2, Plaat3, Plin3, Plpbp, Pnpla2, Ppa1, Ppm1a, Ppm1b, Prdx1, Prdx4, Prlr, Prodh2,
Prps1, Psma1, Psma6, Psmb7, Rab11a, Rab29, Rab3ip, Rab5if, Rack1, Ranbp1, Rarb, Reep6, Rexo2, RGD1561181, RGD1564906, Rheb, Rnasek, Rnf5, Rpl10, Rpl10a, Rpl12, Rpl23, Rpl32, Rpl39, Rpl6,
Rps10, Rps11, Rps15, Rps17, Rps19, Rps20, Rps3a, Rps5, Rps6, Rps8, Rpsa, S100a16, Sdhd, Sds, Sec11a, Sec23b, Sec31a, Selenbp1, Selenof, Selenop, Selenow, Serp1, Serpina3m, Serpina3n, Sigmar1,
Slc25a3, Slc27a2, Slc37a4, Slc38a4, Slc40a1, Slc5a1, Smim7, Snw1, Srd5a1, Srm, Srsf11, Srsf5, Ssr2, Ssr3, Stap2, Sult2a1, Tgm2, Timm23, Tm4sf4, Tmed2, Tmed7, Tmed9, Tmem176a, Tmem205, Tmem41a,
Tmem98, Tmt1a, Tnfrsf9, Tpsb2, Tpt1, Trappc6a, Trir, Tspan12, Tubb4b, Txn1, Ube2b, Ube2g2, Ugdh, UGT1A6, Ugt2b15, Uqcrc2, Use1, Usp5, Vdac3, Vegfa, Vps29, Vtn, Wsb2, Xylb, Ywhah,
Zfyve21

Down-regulated or lower (298):
Acadvl, Serpina3c, Mgat3, Hmga2, C4bpa, Chst10, Gck, Aspg, C13h1orf115, C4bpb, Rcl1, Ppdpf, Os9, Sts, Crem, Notch2, Hsd17b10, Hao2, Klf6, Ip6k1, Atp5f1a, Cyp2e1, Hspa8, Nherf1, Acp2,
Dnajc3, Clpx, Fdft1, Ninj1, Plg, Fads2, Sf3b2, Stac3, Shmt2, Eef1b2, Rnls, LOC685548, Ca3, Amfr, Ttn, Rfc1, Acsl1, Slc10a1, Papss2, Npc2, Pemt, Depp1, Psmc4, Mrpl11, Sod1,
Atp5mc1, Tfrc, Tspan31, Fabp1, Fasn, Ifrd1, Ndufb5, Etfb, Tubb5, Hp, Pnrc1, Mpc1, Gys2, Pttg1ip, Acss2, Mtarc1, Gbe1, Sdhb, Slc39a4, Esd, G6pc1, Pitpnb, Fos, Urah, Gc,
Pabir1, C1qb, Ctsc, Cyp4f6, Clk4, Alb, C2, A2m, Gk, Apoc1, Mvd, Mrpl16, Cops6, Cyp3a23-3a1, Aldh3a2, Ldha, Cela1, HSD3B, Oaf, Abhd2, RGD1565157, Sc5d, Rbbp7, Ndufa3, Acadm,
Nr1h4, Inhbe, Slc6a13, Eef2, Ppp4r3a, Nsdhl, Pck1, Kctd6, Adipor2, Ccl6, Tmem256, Ppp1r3c, Zfp36l1, Ndufb10, Sdf4, St3gal6, Inpp5d, Pts, Adora3, Bkgd, Alad, Slc22a18, Pxmp2, Tmem150a, Fads1,
Khk, Gadd45a, Abat, Mdh2, Rbis, Slc19a2, Tmem14c, Fmo1, Crat, Phlda3, Mgat4b, Asgr1, Lyl1, Ppcs, Cp, Mbl1, Ibsp, Gucy1b2, Mtarc2, Ces1c, Acly, Flna, Pgk1, Slc22a7, Pah,
Popdc2, Acat1, Bach1, Atf3, Sert1, Csad, Sult1a1, Csrp1, C1s, Plpp3, Amacr, Msrb1, Dhrs3, Cpt1a, Itih4, Cyp2a2, Sdc2, Ddc, Psmb4, Nupr1, H1f0, Tmem50a, Apoa2, Wfdc2, G0s2,
F10, Cyp7a1, Tmbim6, Tlnrd1, Sult1e1, Slc25a25, Stmn1, Kdelr1, Tsc22d1, Smad5, Idi1, Mrpl27, Fcgrt, Cyp1a2, Spp2, Cd302, Tmem97, Pgrmc2, Pon1, Serpina10, Herpud1, Retsat, Hspa5, Icam1, Rdh16,
Btg2, Rnase4, Tst, Sparc, Psme1, Cpb2, Fgb, Emc10, Dnajc15, Sar1b, Tacr1, Lipc, Sumo3, Cyp2c11, Banf1, RGD1565889, Urod, C9, Son, Pecr, Fabp7, Jchain, Apcs, Cxcl9, Stt3b,
SULT1C1, Nptxr, Prph, LOC100125365, Smim14, Zfp36, Hrg, Tmem135, Rida, Ehhadh, Ang, Macroh2a1, Gnmt, Tyrobp, Trappc1, Chmp5, Acaa2, Nfib, Nlgn2, Glul, C1qa, Adra2b, Hacl1, Fcna, Slc22a1,
Cideb, Rnaset2, Glod5, Pmvk, Cyp3a18, Hsd3b7, Comt, C3, Egfr, Hspe1, Smpd1, Slc25a10, Serping1, Pklr, Pdlim1, Isca2, Rarres2, Lrp1, Erp29, Uqcrh, Abcc6, Pc, Fetub, Echdc1, Scarb1,
Vkorc1, Map2k5, Yipf1, Msmo1, Pcolce, LOC120101643, Pnp, Ebp, Alas2, Diaph1, Col18a1, Slc38a2, Gamt, Ldhal1, Bud31, Nrep, Cdh17, Id2, Hmgb2, Osgin1, Lamp2, Trak1, Upb1
